Organism: Homo sapiens
Source: Harmonizome dataset NIBR DRUG-seq U2OS MoA Box Gene Expression Profiles
Set type: drug perturbation
Association: gene-drug perturbation associations by differential expression of gene following drug perturbation
Measurement: gene expression by RNA-seq

Increased expression (1):
RPL23

Decreased expression (1):
- KATNB1 (katanin regulatory subunit B1)

Set: AE-95-ZK81_0.01uM
Dose=0.01uM, Domperidone, Dopamine Receptor Antagonists targeting DRD2, DRD3 (Novartis, 3151)
Link: https://pubchem.ncbi.nlm.nih.gov/compound/3151
